Set: CEP-33779
Species: Homo sapiens
Database: Enrichr library LINCS L1000 Chem Pert Consensus Sigs
Set type: genes differentially expressed after treatment with a drug or compound
Resource: https://maayanlab.cloud/sigcom-lincs/#/Download

Up-regulated or higher (237):
ABHD4 ABLIM1 ACSL1 ACSL5 ADGRG2 AGR2 AKR1B10 AKR1C1 AKR1C2 ALCAM ALDH1A1 ALDH2 ALDH3A1 ALDH5A1 APOD AQP3 AQP9 ASAH1 ASNS ASS1 ATF4 ATP5MC2 AZGP1 BASP1 BTG2
C1S CACNA1D CALCOCO1 CALCOCO2 CAPN2 CD55 CD79A CD9 CEACAM5 CEACAM6 CEBPB CEP57 CFB CFD CHAC1 CHGB CHP1 CHRDL1 CIAO3 CNPY2 CPS1 CRISP3 CSAD CUX2 CXCL2
CYP1B1 CYP4F3 DCLK1 DHRS7 DNAJC12 DOCK9 DRAM1 DUSP4 ELOVL5 ETS2 FDFT1 FEZ2 FGB FGG FKBP11 FLRT3 FMOD FRZB FZD10 GABRP GALNT7 GBP2 GDF15 GLRX GNE
GSTA4 GSTK1 GSTP1 GULP1 HDGF HERPUD1 HIGD2A HMGA1 HMGCS1 HNRNPA1 HOXC6 HTATIP2 IDH1 IFI27 IFITM1 IFRD2 IGF1 IGFBP4 IRS1 IRS2 ISCU ISG20 ITPR3 KCNK3 KCNS3
KEAP1 KLF5 KLHDC2 KRT15 KRT7 LAMP3 LEF1 LETMD1 LONP2 LSM5 LUM MAGED2 MAOA MCCC2 ME1 MFAP4 MGLL MID1IP1 MKNK2 MLPH MMP7 MOK MPST MRPS16 MSLN
MSMB MTHFD2 MTIF2 MTUS1 MUC5B MYC NAV2 NEFH NFIB NINL NNMT NPR2 NPY1R NR3C1 NRN1 NUPR1 OAS1 OXA1L PAX5 PCK2 PCMTD2 PDE4D PERP PGD PHGDH
PIK3IP1 PIP POU2AF1 PPL PSAT1 PSD3 PSMB8 PTCH1 PTGES PYCR1 RAB13 RAPGEF2 RBKS RDH11 REXO2 RFX5 RGS5 RND3 S100A11 S100A14 S100P SCD SCGB2A2 SCO2 SEC62
SERINC5 SERPINA3 SERPINB1 SERPINB3 SERPINB9 SERPING1 SIM2 SLC16A6 SLC1A1 SLC1A4 SLC1A5 SLC38A1 SLC38A2 SLC43A1 SLC7A1 SLC7A11 SLC7A5 SLCO1B3 SNAP25 SORBS2 SORD SPARCL1 SPG11 SQSTM1 ST3GAL5
ST6GAL1 STAG3 STAT6 STEAP1 STEAP3 STK39 SV2B SYBU SYT1 TACC2 TACSTD2 TAP1 TCIM TFF1 TFF3 TFPI TGIF1 TKT TM4SF1 TMC5 TMEM106B TMEM135 TMEM268 TMEM87A TOM1L1
TRAF5 TRIB3 TRPM4 TSPAN8 TST TXN VAMP1 VEGFA WDR45 XBP1 XPOT YPEL5

Down-regulated or lower (245):
LMNB2 SIVA1 KDM5D SORT1 SNRNP25 MYLK GLS WDR1 TFRC B3GNT2 CKB AOC1 CA2 BHLHE41 ALDH1A3 FLNA WT1 DIRAS3 CASP1 CDC45 CALB1 MEX3D LRRC15 S100A8 AKR7A3
BUB1 TRIB2 TNIK JMJD6 PDGFC CALM3 LGALS2 HEPH ATAD2 SCG2 DHRS2 IMPA2 KRT20 MMP10 E2F2 NOX4 ACTN1 FEN1 CDKN3 TLE4 RFC2 DLK1 GPX3 HSPA2 GPER1
PRKAR2B PLP1 TICAM1 TCF21 CDH2 AGT SLC2A1 TUBB2A CADM1 NDRG1 RANBP1 CLEC2B AFP ERAP2 ALDOC LCP1 RNF128 PAICS PRKCA GLIPR1 LAMA4 GAL BAMBI TREM2 TEX30
GPM6B RCAN1 LST1 P3H2 KLK7 KCTD5 POLR2D SNRPB FABP7 BIRC5 BNIP3 PFKP TIMP3 LAPTM4B SKAP2 LOX ALOX5AP TUBB3 GCG CCNF LPL CA9 NR4A3 HLA-A TYMS
PSMD10 TPX2 MAFF NBL1 SUMO3 VCAM1 COLEC12 CAPZB PTGER4 PFN2 MATN2 GNA13 LCP2 ADM CORO1C MMP1 ZNF274 KDM3A FOXM1 KPNA2 TWIST1 TUBB6 DPYSL3 PCK1 TMEM158
LRP12 MLF1 DCUN1D4 FXYD6 RPS4Y1 SGCB ALDOA CRYAB MCM5 EPB41L2 IDH2 PLK2 GINS2 CEP55 AKR7A2 LAMB1 MMD KIF20A MMP12 STK17A PEG10 CAP1 FSD1 TUFT1 ENO1
IGFBP3 SERPINE1 GATM ITGAE BBOX1 MAPK1 CD300A GUCY1B1 TK1 CDKN2AIP CDC42EP4 UBE2C HPRT1 FXYD2 SRC EIF5 GSTM3 REN ING2 JPT1 ENO2 P4HA1 HDAC9 PCNA ABCG2
GPRC5B THBS1 CDK1 KIF14 CGRRF1 INPP5F PRAME CALD1 WWTR1 FAM162A AP1S2 SPAG5 ACTB ANPEP ADNP2 CYP46A1 SST TIMP2 PFKFB3 PGK1 NHERF1 CAMK2N1 UBE2S DTL PBX3
HMGB2 MAPRE1 ACKR3 FOXG1 DDX3Y TMOD1 ACOT7 SLC6A8 SDC2 PLOD2 GRAMD2B LYPD1 RIT1 RAB32 FGFR3 LAPTM5 MEIS2 PTX3 HILPDA GJA1 STMN1 FGFR4 SERPINE2 U2AF1 RAB27A
CA4 MYBL2 IL13RA2 DLGAP5 APOBEC3G SSBP2 AURKB TKTL1 CCNA2 NID1 RBP1 RRM2 SDC4 PAX6 LSM1 EGLN3 AK4 PRPF4 GPR183 RAB11FIP1
